LJP005 HT29 24H-tozasertib-3.33
Homo sapiens, Enrichr library LINCS L1000 Chem Pert

Set type: genes differentially expressed after treatment with a drug or compound
Resource: https://clue.io/

Up-regulated or higher (74):
- ADH1C (alcohol dehydrogenase 1C (class I), gamma polypeptide)
- ALDH1A1 (aldehyde dehydrogenase 1 family member A1)
- AMACR (alpha-methylacyl-CoA racemase)
- ANK3 (ankyrin 3)
- ARMCX1 (armadillo repeat containing X-linked 1)
- ATP9A (ATPase phospholipid transporting 9A)
- BASP1 (brain abundant membrane attached signal protein 1)
- CAST (calpastatin)
- CCL4 (C-C motif chemokine ligand 4)
- CCNG2 (cyclin G2)
- CD24 (CD24 molecule)
- CDH17 (cadherin 17)
- CFB (complement factor B)
- CITED2 (Cbp/p300 interacting transactivator with ED-rich tail 2)
- CLCA4 (chloride channel accessory 4)
- CTBP2 (C-terminal binding protein 2)
- CTSS (cathepsin S)
- CYBB (cytochrome b-245 beta chain)
- CYP3A5 (cytochrome P450 family 3 subfamily A member 5)
- DAB2 (DAB adaptor protein 2)
- DEFB1 (defensin beta 1)
- DHRS3 (dehydrogenase/reductase 3)
- EPB41L1 (erythrocyte membrane protein band 4.1 like 1)
- F13A1 (coagulation factor XIII A chain)
- FAM114A1 (family with sequence similarity 114 member A1)
- FCGBP (Fc gamma binding protein)
- FOXO4 (forkhead box O4)
- GALNT12 (polypeptide N-acetylgalactosaminyltransferase 12)
- GIMAP4 (GTPase, IMAP family member 4)
- GLUL (glutamate-ammonia ligase)
- GPX3 (glutathione peroxidase 3)
- GSTT1 (glutathione S-transferase theta 1)
- H2BC5 (H2B clustered histone 5)
- HMGCS2 (3-hydroxy-3-methylglutaryl-CoA synthase 2)
- IGFBP7 (insulin like growth factor binding protein 7)
- IGKV4-1 (immunoglobulin kappa variable 4-1)
- KCNJ2 (potassium inwardly rectifying channel subfamily J member 2)
- KIF5C (kinesin family member 5C)
- KRT20 (keratin 20)
- LXN (latexin)
- ME1 (malic enzyme 1)
- MME (membrane metalloendopeptidase)
- MVP (major vault protein)
- MXI1 (MAX interactor 1, dimerization protein)
- NCK1 (NCK adaptor protein 1)
- NUPR1 (nuclear protein 1, transcriptional regulator)
- PAPSS2 (3'-phosphoadenosine 5'-phosphosulfate synthase 2)
- PBLD (phenazine biosynthesis like protein domain containing)
- PROM1 (prominin 1)
- PSD3 (pleckstrin and Sec7 domain containing 3)
- PSMB8 (proteasome 20S subunit beta 8)
- PTPRK (protein tyrosine phosphatase receptor type K)
- PTPRO (protein tyrosine phosphatase receptor type O)
- RAB13 (RAB13, member RAS oncogene family)
- RARRES1 (retinoic acid receptor responder 1)
- RBKS (ribokinase)
- RBM47 (RNA binding motif protein 47)
- RGL1 (ral guanine nucleotide dissociation stimulator like 1)
- SDCBP (syndecan binding protein)
- SERINC5 (serine incorporator 5)
- SERPINB1 (serpin family B member 1)
- SESN1 (sestrin 1)
- SH3BGRL (SH3 domain binding glutamate rich protein like)
- SLC26A3 (solute carrier family 26 member 3)
- SLC4A4 (solute carrier family 4 member 4)
- SLPI (secretory leukocyte peptidase inhibitor)
- SYT17 (synaptotagmin 17)
- TMC5 (transmembrane channel like 5)
- TMEM140 (transmembrane protein 140)
- TOX3 (TOX high mobility group box family member 3)
- TSC22D3 (TSC22 domain family member 3)
- TSPAN12 (tetraspanin 12)
- UGT2B17 (UDP glucuronosyltransferase family 2 member B17)
- ZG16 (zymogen granule protein 16)

Down-regulated or lower (37):
APOD CDC25A CDC45 CDC6 CDKN2A CENPU CNN1 CSRP1 DLK1 DNM1L DTL ENC1 FOSL1 GINS1 GINS2 IGFBP2 ITGA6 KRT18 LTF MCM10 MELK MMP9 ODC1 ORC6 PARP2
PHLDA1 PHLDA2 PLP2 PLS3 POSTN PPIF RBBP8 RRM2 SERPINB5 SFRP1 TYMS UBE2S
